Gene set: Imiquimod (maleate)_NCI-H1792
Species: Homo sapiens
Database: Harmonizome dataset Tahoe Therapeutics Tahoe 100M Perturbation Atlas
Description: Imiquimod (maleate) perturbation in NCI-H1792 cell line (Tahoe Therapeutics)
Set type: drug perturbation
Association: gene-drug perturbation associations by differential expression of gene following drug perturbation
Measurement: gene expression by RNA-seq

Increased expression (100):
- FAM13A (family with sequence similarity 13 member A)
- FNDC3B (fibronectin type III domain containing 3B)
- UBR5 (ubiquitin protein ligase E3 component n-recognin 5)
- GRB10 (growth factor receptor bound protein 10)
- RICTOR (RPTOR independent companion of MTOR complex 2)
- PDE4D (phosphodiesterase 4D)
- UBA6 (ubiquitin like modifier activating enzyme 6)
- TRIO (trio Rho guanine nucleotide exchange factor)
- MEF2A (myocyte enhancer factor 2A)
- SDK1 (sidekick cell adhesion molecule 1)
- GOLGA4 (golgin A4)
- RBPJ (recombination signal binding protein for immunoglobulin kappa J region)
- KDM2A (lysine demethylase 2A)
- HELZ (helicase with zinc finger)
- SETD5 (SET domain containing 5)
- PCBP2 (poly(rC) binding protein 2)
- FHIP1A (FHF complex subunit HOOK interacting protein 1A)
- USP34 (ubiquitin specific peptidase 34)
- ATP13A3 (ATPase 13A3)
- PIAS2 (protein inhibitor of activated STAT 2)
- ITCH (itchy E3 ubiquitin protein ligase)
- NAMPT (nicotinamide phosphoribosyltransferase)
- DLG1 (discs large MAGUK scaffold protein 1)
- NGLY1 (N-glycanase 1)
- PDK3 (pyruvate dehydrogenase kinase 3)
- WAC (WW domain containing adaptor with coiled-coil)
- HSP90AB1 (heat shock protein 90 alpha family class B member 1)
- PARP8 (poly(ADP-ribose) polymerase family member 8)
- KMT2C (lysine methyltransferase 2C)
- COPA (coat protein complex I subunit alpha)
- ZNF292 (zinc finger protein 292)
- SPAG9 (sperm associated antigen 9)
- USP3 (ubiquitin specific peptidase 3)
- ITPR1 (inositol 1,4,5-trisphosphate receptor type 1)
- RAB1A (RAB1A, member RAS oncogene family)
- GPRC5A (G protein-coupled receptor class C group 5 member A)
- AP3S1 (adaptor related protein complex 3 subunit sigma 1)
- SIK3 (SIK family kinase 3)
- RIOK3 (RIO kinase 3)
- ZFAND3 (zinc finger AN1-type containing 3)
- RAB8B (RAB8B, member RAS oncogene family)
- RUNX2 (RUNX family transcription factor 2)
- KDM3A (lysine demethylase 3A)
- RNF145 (ring finger protein 145)
- ERO1A (endoplasmic reticulum oxidoreductase 1 alpha)
- ANKRD11 (ankyrin repeat domain 11)
- SUCO (SUN domain containing ossification factor)
- CNOT2 (CCR4-NOT transcription complex subunit 2)
- NBAS (NBAS subunit of NRZ tethering complex)
- SOD2 (superoxide dismutase 2)
- BNIP3L (BCL2 interacting protein 3 like)
- ESYT2 (extended synaptotagmin 2)
- NPEPPS (aminopeptidase puromycin sensitive)
- NEDD4L (NEDD4 like E3 ubiquitin protein ligase)
- LCOR (ligand dependent nuclear receptor corepressor)
- PIK3C2A (phosphatidylinositol-4-phosphate 3-kinase catalytic subunit type 2 alpha)
- MYO1B (myosin IB)
- QKI (QKI, KH domain containing RNA binding)
- P4HA1 (prolyl 4-hydroxylase subunit alpha 1)
- COG5 (component of oligomeric golgi complex 5)
- ABCA1 (ATP binding cassette subfamily A member 1)
- DYRK1A (dual specificity tyrosine phosphorylation regulated kinase 1A)
- GPC6 (glypican 6)
- CDC73 (cell division cycle 73)
- IGFBP3 (insulin like growth factor binding protein 3)
- SMAD3 (SMAD family member 3)
- PPP2R2A (protein phosphatase 2 regulatory subunit Balpha)
- PHF21A (PHD finger protein 21A)
- MKLN1 (muskelin 1)
- KDM6A (lysine demethylase 6A)
- SBF2 (SET binding factor 2)
- STRN3 (striatin 3)
- FLNB (filamin B)
- JMJD1C (jumonji domain containing 1C)
- RAB6A (RAB6A, member RAS oncogene family)
- PICALM (phosphatidylinositol binding clathrin assembly protein)
- SEC23A (SEC23 homolog A, COPII component)
- ARHGAP12 (Rho GTPase activating protein 12)
- ADD3 (adducin 3)
- CHD1 (chromodomain helicase DNA binding protein 1)
- KCMF1 (potassium channel modulatory factor 1)
- OGA (O-GlcNAcase)
- MARCHF6 (membrane associated ring-CH-type finger 6)
- CTNNA1 (catenin alpha 1)
- CD109 (CD109 molecule)
- PTBP2 (polypyrimidine tract binding protein 2)
- HILPDA (hypoxia inducible lipid droplet associated)
- ELL2 (elongation factor for RNA polymerase II 2)
- SSBP2 (single stranded DNA binding protein 2)
- SLTM (SAFB like transcription modulator)
- PTK2 (protein tyrosine kinase 2)
- AKAP13 (A-kinase anchoring protein 13)
- KANSL1 (KAT8 regulatory NSL complex subunit 1)
- MLLT10 (MLLT10 histone lysine methyltransferase DOT1L cofactor)
- PSD3 (pleckstrin and Sec7 domain containing 3)
- NUP58 (nucleoporin 58)
- RPL3 (ribosomal protein L3)
- PRELID2 (PRELI domain containing 2)
- ARHGAP32 (Rho GTPase activating protein 32)
- ARID4B (AT-rich interaction domain 4B)

Decreased expression (100):
- GAPDH (glyceraldehyde-3-phosphate dehydrogenase)
- VIM (vimentin)
- TMSB10 (thymosin beta 10)
- MT2A (metallothionein 2A)
- RPLP1 (ribosomal protein lateral stalk subunit P1)
- HSP90B1 (heat shock protein 90 beta family member 1)
- RPL35A (ribosomal protein L35a)
- FTL (ferritin light chain)
- CD44 (CD44 molecule (IN blood group))
- CXCL8 (C-X-C motif chemokine ligand 8)
- PTMA (prothymosin alpha)
- RPS19 (ribosomal protein S19)
- PITPNC1 (phosphatidylinositol transfer protein cytoplasmic 1)
- RPL23 (ribosomal protein L23)
- EIF1 (eukaryotic translation initiation factor 1)
- RPL34 (ribosomal protein L34)
- RPS24 (ribosomal protein S24)
- GLCCI1 (glucocorticoid induced 1)
- CD55 (CD55 molecule (Cromer blood group))
- RPS6 (ribosomal protein S6)
- RPS29 (ribosomal protein S29)
- COXFA4L3 (cytochrome c oxidase associated subunit FA4L3)
- RPL31 (ribosomal protein L31)
- RPLP2 (ribosomal protein lateral stalk subunit P2)
- RPL36 (ribosomal protein L36)
- RPL32 (ribosomal protein L32)
- RPL12 (ribosomal protein L12)
- S100A10 (S100 calcium binding protein A10)
- B2M (beta-2-microglobulin)
- HSPA5 (heat shock protein family A (Hsp70) member 5)
- MYC (MYC proto-oncogene, bHLH transcription factor)
- RPS21 (ribosomal protein S21)
- LOX (lysyl oxidase)
- IFI16 (interferon gamma inducible protein 16)
- NCOA7 (nuclear receptor coactivator 7)
- HLA-B (major histocompatibility complex, class I, B)
- MARCKS (myristoylated alanine rich protein kinase C substrate)
- EGR1 (early growth response 1)
- IER3 (immediate early response 3)
- ITGA2 (integrin subunit alpha 2)
- TFPI2 (tissue factor pathway inhibitor 2)
- TPT1 (tumor protein, translationally-controlled 1)
- ZBTB20 (zinc finger and BTB domain containing 20)
- FN1 (fibronectin 1)
- SLC38A1 (solute carrier family 38 member 1)
- RPL38 (ribosomal protein L38)
- SIPA1L1 (signal induced proliferation associated 1 like 1)
- RPS8 (ribosomal protein S8)
- TM4SF1 (transmembrane 4 L six family member 1)
- IFI6 (interferon alpha inducible protein 6)
- RPS13 (ribosomal protein S13)
- PNRC1 (proline rich nuclear receptor coactivator 1)
- STC1 (stanniocalcin 1)
- KLF6 (KLF transcription factor 6)
- SAMD9 (sterile alpha motif domain containing 9)
- RPL11 (ribosomal protein L11)
- S100A6 (S100 calcium binding protein A6)
- PARP14 (poly(ADP-ribose) polymerase family member 14)
- TIMP1 (TIMP metallopeptidase inhibitor 1)
- ACTG1 (actin gamma 1)
- RPL28 (ribosomal protein L28)
- MAGI2 (membrane associated guanylate kinase, WW and PDZ domain containing 2)
- EXT1 (exostosin glycosyltransferase 1)
- SCD (stearoyl-CoA desaturase)
- IFITM3 (interferon induced transmembrane protein 3)
- IFIH1 (interferon induced with helicase C domain 1)
- RPL37A (ribosomal protein L37a)
- HMGA2 (high mobility group AT-hook 2)
- AHNAK (AHNAK nucleoprotein)
- RPL19 (ribosomal protein L19)
- BASP1 (brain abundant membrane attached signal protein 1)
- OSMR (oncostatin M receptor)
- RPS11 (ribosomal protein S11)
- SEC61G (SEC61 translocon subunit gamma)
- VDAC1 (voltage dependent anion channel 1)
- IMMP2L (inner mitochondrial membrane peptidase subunit 2)
- HMGA1 (high mobility group AT-hook 1)
- ANTXR2 (ANTXR cell adhesion molecule 2)
- LMNA (lamin A/C)
- RPL9 (ribosomal protein L9)
- TMSB4X (thymosin beta 4 X-linked)
- EMP1 (epithelial membrane protein 1)
- RPS27 (ribosomal protein S27)
- SEMA3A (semaphorin 3A)
- RNF213 (ring finger protein 213)
- RACK1 (receptor for activated C kinase 1)
- HLA-A (major histocompatibility complex, class I, A)
- GFPT2 (glutamine--fructose-6-phosphate transaminase 2)
- RPL5 (ribosomal protein L5)
- BTG1 (BTG anti-proliferation factor 1)
- VCL (vinculin)
- RPL30 (ribosomal protein L30)
- RPL26 (ribosomal protein L26)
- RAB13 (RAB13, member RAS oncogene family)
- EFNA5 (ephrin A5)
- RPS25 (ribosomal protein S25)
- HLA-C (major histocompatibility complex, class I, C)
- HAS2 (hyaluronan synthase 2)
- RPS20 (ribosomal protein S20)
- RPL8 (ribosomal protein L8)
